# Upregulates Hdac8 Foxo Inactivate GSE138057 1

Organism: Homo sapiens
Source: Enrichr library RNAseq Automatic GEO Signatures Human
Set type: genes differentially expressed between conditions of a GEO RNA-seq study

Up-regulated or higher (250):
CYTH4, STAT2, BIN2, TMEM97, CALHM2, NEU1, SQLE, ACAD11, CD37, PAN2, ANKRD12, HSD17B7, MANBA, ADA2, MVD, STXBP1, CYP51A1, SLC35D2, ASAH1, TP53INP1, C1QTNF6, CLDN9, RASGRP4, CIITA, OSTM1,
ANKRD30BL, TNFRSF6B, COL24A1, SCPEP1, ARHGEF12, IGF1, PANX2, CLCN4, SLC67A1, DDAH2, TXK, ATOSA, ZNF277, ATM, TIMP2, MYO5A, TNFSF14, TFEC, HERC2P3, SPON2, CD300A, CAPG, GTF2IP4, CLCN6, SC5D,
RP11-5A19.5, ACSS2, ANO8, CCNG1, PNPLA3, HMGCR, SREBF2, NOL3, SORL1, SIGLEC6, SESN1, PRR36, SRD5A1, YPEL3, PNISR, LPP, RTN2, PPARD, PLD3, CTSD, TM7SF2, HPS1, AACS, GTF2IRD2, CALCOCO1,
STAG3L1, CD44, ZNF358, SECISBP2L, CD300LF, NCOA3, RENBP, LINC03040, SH3BP5, AHNAK, HMGCS1, SMPD3, FADS2, ZNF703, GPATCH2L, TGM5, EVI2B, ZNF862, RRM2B, KLHL24, RCBTB2, MROH6, RHOC, ATP6V0A1, YPEL5,
SAT1, BHLHE40, DDIT4, RNPC3, LPIN1, MDM2, SCML1, SMIM14, ABCA7, DHCR7, RFX8, ERV3-1, VPS13C, SRGAP3, ALDOC, TYROBP, ACSF2, H2AC6, STARD4, P2RX1, TRIM73, ARHGEF40, DACT3, NAIP, RNF19B,
RP11-216L13.17, ZNF467, RP11-848G14.5, RGS10, TMT1A, TTLL3, TXNIP, EVA1B, GPCPD1, HSPG2, POLD4, WASH2P, SEMA6B, DNAAF9, LPAR2, CYP2D6, DRAM2, DPEP2, MSMO1, SLC37A2, CDKN1C, BNIP3L, IDI1, NOXA1, JAK2,
TSC22D3, TBC1D3L, MEX3B, SH3TC1, SAMD11, BRI3, LRRC37A3, TNK2, F2R, GPR85, AMY2B, H2AC25, ABTB1, LSP1, SKIL, SERPINF2, TUBA1A, LSS, ANKRD10, PNPLA7, IFITM10, PCSK4, CTSS, PFKFB4, IFI30,
BLTP1, SYF2, MVK, PLXNA3, SARAF, GPR162, IL21R, LDLRAD4, ABHD8, CDKN1A, FDFT1, GIPR, GNG7, LDC1P, APBB3, CREBRF, ZMAT3, TRIM22, PBXIP1, ITPR2, PEX1, CH17-260O16.1, CYGB, DNASE1, DMXL1,
CARF, CD86, BBC3, RP11-295K3.1, ARHGEF3, APOBR, INSIG1, ERMP1, ITM2C, CD68, H1-2, PANK3, ZC3H6, DHCR24, ACAT2, CAPS, IDS, LDLR, EVI2A, ITGB7, ATP2B4, SEC31B, COL7A1, RAP1GAP2, MS4A7,
JMJD1C, WIPI1, ADA, RNF130, TLR6, SERINC1, RHBDF1, AXL, CYP1B1, ERG28, RP11-124L9.2, CLIP2, RP11-497H16.7, RHOH, VPS8, ITGA7, JAML, ITGAX, AZIN2, PTPRC, RIN3, ZMAT1, RASAL2, DUSP10, RSRP1

Down-regulated or lower (250):
ACOT7, AHSA1, ALYREF, ANAPC11, ANAPC15, ASF1B, ATAD3A, ATAD3B, AURKB, B4GALT2, BIRC5, BOLA2, BOLA2B, BUB1, BUB1B, C1QBP, C8orf33, CAD, CBX2, CCDC124, CCNA2, CCNB1, CCNB2, CCNE1, CCNF,
CDC20, CDC25A, CDC45, CDC6, CDCA2, CDCA3, CDCA4, CDCA5, CDCA7L, CDCA8, CDK2, CDK4, CENPA, CENPM, CENPO, CGREF1, CHAF1A, CHAF1B, CHEK1, CHTF18, CIDEB, CIT, CLSPN, DARS2, DAZAP1,
DCTPP1, DDX11, DHFR, DNAJC9, DTL, DTYMK, DUT, DYNC2I2, E2F1, E2F2, EIF4EBP1, EIF5A, ERFE, ESPL1, EXO1, FANCA, FANCG, FEN1, FKBP4, FOXM1, FOXRED1, GADD45GIP1, GAL, GEMIN4, GINS1,
GINS2, GINS3, GINS4, GLB1L2, GMNN, GPRIN1, H2AX, H2AZ1, HASPIN, HAUS5, HAUS7, HAUS8, HELLS, HIRIP3, HJURP, HMGN2, HPDL, HSPE1, IGFBP2, INCENP, IPO4, JPT2, KIF20A, KIF22, KIF2C,
KIF4A, KIFC1, KPNA2, LAS1L, LDHA, LIG1, LMNB2, LRRC59, MAD2L1, MCM10, MCM2, MCM3, MCM4, MCM5, MCM6, MCM7, MIF, MRPS7, MRTO4, MT2A, MTFR2, MTHFD1, MYBL2, NAA38, NASP,
NCAPD3, NCAPG2, NCAPH, NDC1, NOP56, NR2C2AP, NSD2, NUDC, NUP188, ORC1, PA2G4, PAQR4, PARP1, PCNA, PFAS, PGAM1, PGAM5, PHF19, PKMYT1, PLCXD1, PLK1, PM20D2, POC1A, POLA1, POLA2,
POLD1, POLE, POLE2, POLE3, POLR1G, POLR3K, POP7, PPIH, PPP5C, PREB, PRKDC, PRTN3, PSAT1, PSMC3, RACGAP1, RAD51, RAD54L, RAN, RANBP1, RANGAP1, RECQL4, RFC2, RFC3, RFC5, RFWD3,
RMI2, RNASEH2A, RP11-73M18.2, RPA1, RPA3, RPL22L1, RRM1, RRM2, RRP7A, SAE1, SEPHS1, SF3B3, SFXN1, SFXN2, SHMT1, SIVA1, SKA3, SKP2, SLBP, SLC29A1, SLC37A4, SLC38A5, SMC1A, SNRNP25, SNRNP40,
SPC24, SPC25, SSRP1, STMN1, STRA13, SUV39H1, TACC3, TCF19, TCOF1, TEDC1, TEDC2, TERT, TFDP1, THOP1, TICRR, TIMELESS, TIMM10, TIMM50, TK1, TMEM106C, TMPO, TOE1, TOMM40, TONSL, TP73,
TPI1, TPX2, TRAIP, TRAP1, TRIM14, TRIP13, TUBA1B, TUBA1C, TUBA4A, TUBB, TUBB4B, TUBG1, TYMS, UBE2C, UHRF1, UNG, URB2, WDR62, WDR76, WEE1, XPO5, XRCC3, ZMYND19, ZNF367, ZWINT

Study: GSE138057
